# prolactin GSE37781 mcf7:279

Organism: Homo sapiens
Source: Enrichr library MCF7 Perturbations from GEO
Set type: genes differentially expressed in MCF7 cells after a perturbation
Resource: http://www.ncbi.nlm.nih.gov/geo/

Up-regulated or higher (345):
NKX2-8, LOC100130331, YAP1, TMEM65, MSRB1, CHSY1, SNORA68, LOC613037, PGD, NATD1, DLG5, DPY19L2P4, GUSBP9, ASNSD1, CCNG2, FBXO25, VIRMA, RPL27, GLUL, KBTBD3, RNU5D-1, FAM117A, FDX1, PYGL, TMSB4XP6,
VAMP5, CD59, SIDT1, MIR193A, TMEM178A, UGDH, FOXE3, WWP1, NRP1, MARCHF5, TACSTD2, LGALS3, ZHX2, DUSP4, RPS6, STAR, CCDC71L, MCCC2, HNRNPAB, PNP, RPS18, PRICKLE2, KCNK5, RBM47, NEDD4L,
BZW2, SERINC5, RN7SK, HNRNPA1L2, GFUS, H4C3, SNORA21, MPLKIP, SH2D4A, RPL13AP20, ZBTB41, ITGAV, TRIB1, IMP3, SOCS2, CLDN23, MACIR, GUSBP1, RTL8C, EGLN3, WWC3, CAPS, SDCBP, ESRP1, IL4R,
TPGS1, TPBG, LGALSL, RAB40B, ZNF648, SOX1, RIOX1, MYD88, PKP2, EPS8, CREB3L1, BATF3, GPR6, B3GNT6, HOXC12, IRS1, GAB3, SLC30A1, HNRNPA1P10, INTS13, MSL2, FRMD4B, TUBB, SNORA73A, NUDCD1,
MPV17L2, TAF4B, VOPP1, FTH1, RN7SL1, FXR2, SOCS1, NAMPT, MAL2, HIPK2, PRDM8, TNFAIP1, LPAR6, CBLN4, PRDX1, NUDT4, PCBP4, KRTAP19-5, MREG, PDZD8, SEC14L1, SPATS2L, COX6C, FRMD6, BASP1,
ART5, ITPR2, LOXL1, TOP1, RPL13A, GTF2H2B, SLC26A2, FN1, SUGT1P3, GTPBP4, XKR7, RAD54B, FOXO1, AREG, EID2, ATP8B2, EPB41L4A-AS2, GNAQ, CTC1, PSMA7, MYO10, SLC16A1, CA12, PABPC1, SMA4,
EID1, LURAP1L, BAMBI, HIF1A, SULF2, GDF1, ZNF765, NEK6, LMCD1, MTNR1A, PGM2, IVNS1ABP, PPIAL4C, SPAG9, SUSD1, WDR5, EEF1G, STOM, BTG1, MECP2, THBS1, CCNJ, MARCKS, LINC01554, SLC7A2,
MRPL9, MLEC, SIX3, FAM241A, PTGDS, ZFP36L2, SHROOM3, ANO6, RREB1, MRPL54, LOC653080, GCLC, BHLHA15, RPL41P5, TNFRSF21, CALR3, HSPA8, MB21D2, ARMCX1, TRPS1, EMX2, IRX3, SLC20A1, IFNGR1, IL1R1,
IBTK, FOXO4, DRD2, FAM162B, SGPP1, DNPEP, PRRT3, PPP3CA, CDC42SE2, KHDRBS3, RNF139, MAP6D1, SNORA31, SACK1A, SLC4A11, TSPAN15, ZNF281, YPEL2, VSTM4, ANKRD28, PITRM1, KIAA0040, RNA18S5, PRNP, KBTBD11,
TENT5C, TMSB4XP2, F3, TRIM16, TNFRSF13C, RNF19B, CLEC4GP1, GPR3, RHOV, RNU5E-1, ATP2C2, BTF3, MYC, ITGA2, MED23, PYY, ALAD, MIR494, RPS3, TRHDE-AS1, TFAP2E, NABP1, CD63, PPIF, VAV3,
SEC61A1, RNU4-1, SLC25A42, GUSBP15, CSNK1A1L, POFUT3, RPS29, SQLE, WWC1, RDH10, TSPY3, PCSK6, B4GALT1, AKAP1, SNORD28, ELOVL5, VPS35, CCDC6, CISH, ARL6IP5, WARS1, ACTR3, MUC1, BHMT2, CALM2,
ARID5B, CMPK2, MARCKSL1, DCAF4, MAN1A2, OSMR, SNORD57, TRIM16L, CRIM1, SNORD15B, MBNL2, DUX3, CD47, SNORD76, GUSBP3, SUSD6, PWWP3B, EPAS1, TNFRSF11B, DAB2, KCNK6, FUT8, PTHLH, GNAS, SFXN1,
MS4A15, LINC00268, GLA, ADIPOR2, SOX2, FOXL2, IGFBP4, ODC1, MAP3K4, FOXJ3, SC5D, RNA28S5, SPPL3, NIP7, RHOBTB3, JDP2, RPS3A, RALB, XBP1, RIMKLA, AMD1, TM7SF3, APOC3, PFN1P2, RFK,
CDC50B, GCNT1, LRRC15, SH3BP5, ICOSLG, FAM110C, TP53INP2, FRMD5, CDH3, CDX1, WWTR1, EIF2AK3, CACYBP, SNORD3D, TMSB4X, DNAJB11, HIPK3, IER3, CTTNBP2NL, TOB2

Down-regulated or lower (255):
PMP22, ATP5MF, ALDOA, SEMA4C, EEIG1, PRPF8, BRD2, EPHA4, NBPF6, TGFB2, SQSTM1, SPDEF, CCND1, PLCG1, KRT19, MID2, TP53, FOXRED2, PERP, S1PR3, PDLIM5, CLU, EIF4G2, SLC25A24, P2RY6,
SLC25A1, RAB25, RTN4, CRABP2, DEGS1, IPO4, BCL9, RPL28, PTP4A1, CXXC5, PLK2, GID8, FXYD3, HEATR6, GAPVD1, C1orf21, PARD6B, WBP1, HID1, CRIP2, STARD10, IGSF3, FGFR4, DCAF7, LARGE1,
LRP10, PTPRK, RASD1, RPLP2, ATP5MC2, ACTG1, ERGIC1, EPHB4, SEC24D, NECTIN2, ENO1, RPS27, CTSD, BRIP1, STK26, SEPTIN9, IFITM10, MSI2, HES1, ELAPOR1, LYPD3, ATP2B1, NOS1AP, NAXE, GDI1,
CDKN1A, FASN, SERPINA3, TENT5A, WDR83, CYB5B, CTTN, GATA3, MIF, SLC9A2, RPL8, CORO1B, COXFA4, ZNF217, MIR622, PCDH19, SLC7A5, PLEKHF2, BMP7, KPNB1, SLC38A2, ABCA12, ABAT, BAG6, RDX,
ECHS1, EIF3D, ASS1, KDELR1, MRFAP1, UBE2V1, KRT18, TSKU, PIK3R2, LGALS3BP, SYTL2, ELOF1, ST3GAL1, FAM234B, DHCR24, LARP1, SUMO3, TIMP1, FOXA1, GAPDH, PAK4, ERRFI1, PDXK, RFX5, AKIRIN2,
PHB1, GRHL2, GPRC5A, RNF5P1, ATP1A1, NRCAM, MIR639, PPP6R3, JAK1, RAP2C, ABCC5, HDGFL3, ITPRID2, JUP, SLC25A6, ARPC2, CERS2, RPPH1, MAPKAPK2, KRT80, IDI1, BCL9L, CLPTM1, SGK3, GRN,
UVRAG, ID3, SACK1B, TMBIM6, GREB1, CFL1, SEMA3C, CSNK2B, RPL18, TSC22D3, PPP1R3C, AR, TUBB4B, DMPK, TECR, ATP2A3, ARF1, SHMT2, IGFBP5, SVIL, ST8SIA4, RMND5B, IL20, DKK1, BAG3,
EEIG2, SLIRP, S100A14, AARS1, SCUBE2, ERGIC3, DCUN1D5, INPPL1, IFI6, COPG1, KRT81, LDLR, PREX1, TTC39A, KRT86, SLC9A1, ELF1, TXNIP, KYNU, EIF4G1, NR2F2, SELENBP1, RACK1, TXNRD1, EEF2,
ATP6AP1, UBA1, NBPF22P, S100A16, APEX1, RPS8, RPL11, EPS15L1, RPL23A, NHERF1, ACTB, PPP2R1A, FLVCR2, ATP5F1B, TOB1, HSPB1, SLC29A3, CPT1A, TCAF1, NRBP1, TBX2, CDV3, UBL3, TMEM63B, TIMP3,
SULT2B1, PRKCD, SREBF1, RPS4X, BCL6, COX6B1, ACTN4, IDH2, PIK3R3, PTCRA, GPD2, CCT7, FLNA, CXCL12, RAPH1, INSIG1, EDN1, SLC35C1, ARHGAP12, MDM2, SLC2A1, SLC38A1, MLF2, BHLHE40, MEGF9,
SNRNP200, SLC3A2, COMT, GRAMD1A, MED13L

Study: GSE37781
